Organism: Homo sapiens
Source: Enrichr library LINCS L1000 Chem Pert
Set type: genes differentially expressed after treatment with a drug or compound
Resource: https://clue.io/

Up-regulated or higher (164):
PRSS23 GATA3 TXNIP ATP9A SH3BGRL CTSK SELENOP ACKR3 DRAM1 ADIRF PDCD4 HLA-E CCPG1 HSP90B1 RAB5B QPRT RALGDS CCNG2 FAXDC2 GDF15 SEMA5A C1orf54 GLUL AQP1 NDRG1
PBXIP1 FXR1 KIF2C SEMA3C GPX3 TRPS1 COL4A5 TFAP2A CFH NR3C1 GPNMB SYT17 STC1 EFEMP1 CFD VWA5A OXTR SLC2A1 DNAJB2 S100A4 LXN FOXO4 SOD2 ZNF292 ATRX
UCP2 ADCY9 CLEC3B FADS2 WDTC1 TFPI LITAF DSP RASGRP1 SERPINF1 WIF1 TMEM45A APOD BNIP3L SCUBE2 OSBPL9 S100P PAM SPINT1 USP9X GPRC5B PBX1 DCN ORAI3 TPBG
YPEL5 CCN5 ERBB4 P4HTM SULF1 PDGFD C1QB TENT5A MATN2 DDR1 ITFG1 PLXNB2 PERP PNRC1 PIK3R3 ROBO1 CD55 BCAM TSKU CPE CALCOCO1 HEY1 ZNF91 PLD3 LGALS3BP
TSC22D3 CBLB FTH1 BPTF WNK1 RCN1 CEBPA MARCHF6 APOL1 GABARAPL1 PEG10 HSPA2 XIST PTN CHST12 ATP6AP1 DAB2 CLU GOLGB1 FBLN1 PIK3C2B LTBP1 HBP1 CFB NUPR1
CXCL14 RUNX1T1 CGA GPER1 FABP4 IGFBP3 ID4 ULK1 RNASET2 MXRA5 PPL IFITM1 VAV3 TIMP3 MECOM A2M CYFIP2 GPM6B HOXA5 GSN SULT1A1 PDIA3 SDC2 WIPI1 ANGPTL2
UPK1B OPTN ST6GALNAC2 DKK3 FEZ1 PLPP3 HLA-DQA1 PIK3IP1 JUP EPAS1 PLCB1 ALDH5A1 KIZ TRIM29

Down-regulated or lower (129):
- CXCL8 (C-X-C motif chemokine ligand 8)
- LBR (lamin B receptor)
- LTF (lactotransferrin)
- MCM6 (minichromosome maintenance complex component 6)
- TXN (thioredoxin)
- EZH2 (enhancer of zeste 2 polycomb repressive complex 2 subunit)
- APOBEC3B (apolipoprotein B mRNA editing enzyme catalytic subunit 3B)
- ABCE1 (ATP binding cassette subfamily E member 1)
- PRPS1 (phosphoribosyl pyrophosphate synthetase 1)
- NOP56 (NOP56 ribonucleoprotein)
- EIF5A (eukaryotic translation initiation factor 5A)
- GLIPR1 (GLI pathogenesis related 1)
- ZBTB18 (zinc finger and BTB domain containing 18)
- CDC25A (cell division cycle 25A)
- DPH2 (diphthamide biosynthesis 2)
- POLR3G (RNA polymerase III subunit G)
- CTPS1 (CTP synthase 1)
- EIF4EBP1 (eukaryotic translation initiation factor 4E binding protein 1)
- ADRB2 (adrenoceptor beta 2)
- UPP1 (uridine phosphorylase 1)
- VRK1 (VRK serine/threonine kinase 1)
- ANPEP (alanyl aminopeptidase, membrane)
- ITGA6 (integrin subunit alpha 6)
- RRM2 (ribonucleotide reductase regulatory subunit M2)
- HNRNPAB (heterogeneous nuclear ribonucleoprotein A/B)
- PFKP (phosphofructokinase, platelet)
- PUS7 (pseudouridine synthase 7)
- S100A2 (S100 calcium binding protein A2)
- SRM (spermidine synthase)
- CCNA2 (cyclin A2)
- ANXA3 (annexin A3)
- FAM216A (family with sequence similarity 216 member A)
- SMTN (smoothelin)
- RANBP1 (RAN binding protein 1)
- MCL1 (MCL1 apoptosis regulator, BCL2 family member)
- NOLC1 (nucleolar and coiled-body phosphoprotein 1)
- C1QBP (complement C1q binding protein)
- HMGA2 (high mobility group AT-hook 2)
- CD24 (CD24 molecule)
- KIF14 (kinesin family member 14)
- NET1 (neuroepithelial cell transforming 1)
- ODC1 (ornithine decarboxylase 1)
- SERPINB2 (serpin family B member 2)
- IER3 (immediate early response 3)
- TIMM13 (translocase of inner mitochondrial membrane 13)
- MRPS16 (mitochondrial ribosomal protein S16)
- CSE1L (chromosome segregation 1 like)
- POP5 (POP5 ribonuclease P/MRP subunit)
- RMI1 (RecQ mediated genome instability 1)
- UBE2S (ubiquitin conjugating enzyme E2 S)
- ABCF2 (ATP binding cassette subfamily F member 2)
- TSPAN8 (tetraspanin 8)
- GINS2 (GINS complex subunit 2)
- CXCL1 (C-X-C motif chemokine ligand 1)
- KIF20A (kinesin family member 20A)
- PFAS (phosphoribosylformylglycinamidine synthase)
- CDC20 (cell division cycle 20)
- COTL1 (coactosin like F-actin binding protein 1)
- BAZ1A (bromodomain adjacent to zinc finger domain 1A)
- ATP5MC1 (ATP synthase membrane subunit c locus 1)
- RRS1 (regulator of ribosome synthesis 1)
- SERPINE2 (serpin family E member 2)
- TACC3 (transforming acidic coiled-coil containing protein 3)
- PSMG1 (proteasome assembly chaperone 1)
- DKC1 (dyskerin pseudouridine synthase 1)
- BOP1 (BOP1 ribosomal biogenesis factor)
- MAK16 (MAK16 homolog)
- NAV3 (neuron navigator 3)
- DBF4 (DBF4-CDC7 kinase regulatory subunit)
- JPT1 (Jupiter microtubule associated homolog 1)
- NPM3 (nucleophosmin/nucleoplasmin 3)
- MCM4 (minichromosome maintenance complex component 4)
- EMP1 (epithelial membrane protein 1)
- NRG1 (neuregulin 1)
- NXT1 (nuclear transport factor 2 like export factor 1)
- TIPIN (TIMELESS interacting protein)
- UAP1 (UDP-N-acetylglucosamine pyrophosphorylase 1)
- WDR43 (WD repeat domain 43)
- MALL (mal, T cell differentiation protein like)
- GINS1 (GINS complex subunit 1)
- TMEM38B (transmembrane protein 38B)
- AK4 (adenylate kinase 4)
- SUV39H1 (SUV39H1 histone lysine methyltransferase)
- WSB2 (WD repeat and SOCS box containing 2)
- MCM5 (minichromosome maintenance complex component 5)
- PDSS1 (decaprenyl diphosphate synthase subunit 1)
- EGR1 (early growth response 1)
- CCNF (cyclin F)
- NME1 (NME/NM23 nucleoside diphosphate kinase 1)
- CCND1 (cyclin D1)
- PHLDA1 (pleckstrin homology like domain family A member 1)
- RXYLT1 (ribitol xylosyltransferase 1)
- TIMM8B (translocase of inner mitochondrial membrane 8 homolog B)
- SRSF7 (serine and arginine rich splicing factor 7)
- PNP (purine nucleoside phosphorylase)
- GART (phosphoribosylglycinamide formyltransferase, phosphoribosylglycinamide synthetase, phosphoribosylaminoimidazole synthetase)
- THBS1 (thrombospondin 1)
- PHLDA2 (pleckstrin homology like domain family A member 2)
- GRPEL1 (GrpE like 1, mitochondrial)
- SLIRP (SRA stem-loop interacting RNA binding protein)
- SRSF6 (serine and arginine rich splicing factor 6)
- PCNA (proliferating cell nuclear antigen)
- AMD1 (adenosylmethionine decarboxylase 1)
- FOSL1 (FOS like 1, AP-1 transcription factor subunit)
- SERPINE1 (serpin family E member 1)
- NOP16 (NOP16 nucleolar protein)
- CEACAM1 (CEA cell adhesion molecule 1)
- CKS2 (CDC28 protein kinase regulatory subunit 2)
- FEN1 (flap structure-specific endonuclease 1)
- DUSP6 (dual specificity phosphatase 6)
- CEP55 (centrosomal protein 55)
- TFF3 (trefoil factor 3)
- POLR1G (RNA polymerase I subunit G)
- TM4SF1 (transmembrane 4 L six family member 1)
- LRRC59 (leucine rich repeat containing 59)
- DTL (denticleless E3 ubiquitin protein ligase adapter)
- TNC (tenascin C)
- HBEGF (heparin binding EGF like growth factor)
- FABP5 (fatty acid binding protein 5)
- PLAC8 (placenta associated 8)
- TRIP13 (thyroid hormone receptor interactor 13)
- POLE2 (DNA polymerase epsilon 2, accessory subunit)
- MYBL2 (MYB proto-oncogene like 2)
- STEAP1 (STEAP family member 1)
- SIGMAR1 (sigma receptor chaperone 1)
- PAICS (phosphoribosylaminoimidazole carboxylase and phosphoribosylaminoimidazolesuccinocarboxamide synthase)
- GAL (galanin and GMAP prepropeptide)
- CCN1 (cellular communication network factor 1)
- MCM10 (minichromosome maintenance 10 replication initiation factor)

Set: LJP006 MCF10A 24H-geldanamycin-1.11
